Gene set: MAPK3 knockdown 96h HCC515
Species: Homo sapiens
Database: Enrichr library L1000 Kinase and GPCR Perturbations
Set type: genes differentially expressed after knockdown, knockout, mutation or overexpression of the named gene
Resource: https://clue.io/

Up-regulated or higher (299):
SRRT, CHRNB4, MAPRE2, IFNGR1, GPR45, NGFR, TIAM1, FBXO24, TMEM212, GPR31, PRCC, OGFR, MAGEB3, EMC8, SOX10, TOMM40, EPOR, LOC100507164, HLA-DRB4, TRAFD1, DNAJA3, DDX19A, ZNF780B, RCE1, ABL2,
STOML1, ARID1A, IZUMO4, ICMT, ZXDB, ZNF81, EFCAB6, RTEL1, IL12RB1, NKRF, QSER1, CHRNA10, RRP1, NRTN, TGFBR1, ADAMTS20, NEK1, TOP3A, CPLANE2, MAN2B1, LOC202181, SHH, MIA2, PPP4R2, NOC4L,
PTPN2, TRPC5, DNAAF1, RFPL3S, FGF8, VCPKMT, PHF24, USH2A, MORC1, HTATSF1, RBMY2FP, BRAP, ZNF407, GJA9, ATXN3L, EVL, CELF1, ACKR5, TUBBP5, ZNF219, ZNF629, ST3GAL5, MADD, HSD17B3, SYNCRIP,
METAP2, ULBP1, ICOSLG, FBXW10B, YIPF2, CFAP410, UNC93B1, DDX28, GNGT1, LOC100505960, SZRD1, IRGC, RRP1B, C22orf46P, POLR2A, SENP6, SLC4A10, PLA2R1, SMG7, GRK4, PITPNM3, ZNRF4, SETD2, SAE1, TRBC2,
ADCY10, PRODH2, CBLL1, TUBG1, GPR85, TEF, PDE6C, IRS4, WDR82, SLC12A4, SRC, STRN4, SH2B1, PINK1, LGSN, DNAAF8, NOC2L, ATP2B3, ZC3H11A, GATA2, SPATA6L, AP4E1, TIMELESS, KIF2A, HGC6.3,
PTPN11, SBNO2, TPRA1, KLHL36, CCDC144A, KPNA5, CCDC87, ANKRD12, KDM4D, ID2B, ALDOAP2, UMPS, INTS15, ZNF133, PKNOX1, KHDC4, DAZL, CIZ1, IL12B, SRD5A3, PLEKHH3, COPS2, ADCK2, XKR8, PBOV1,
FSCN2, MAST1, PDCD1LG2, EDRF1, LINC00588, ALLC, PPP1R26, INCENP, KCNK7, WAPL, UTF1, FKBP4, GUCA1B, SP4, MRPL2, CHMP6, MCM3AP, RBM12, ZNF460, GPR68, GRM1, FOXL1, EDC4, SP2, HMGN5,
PI4K2A, POLR2C, ABHD6, TMOD2, PILRA, LOC100127886, ANKRD36BP2, MTMR8, PHF3, HNRNPUL1, DNAJC8, NAG18, CTSD, POLR1F, MSH4, EWSR1, HTT, EPM2A, SHBG, MR1, TAS2R14, FUZ, TMEM151B, FOXD3, CNOT1,
TEX12, SPICE1, FRS3, STEEP1, ADRA1D, PCDHB17P, STAT5B, SLC5A12, SPATA31F2P, ARHGAP45, FAM13C, CATSPERB, ABCC6, SMARCD2, GRK3, SAR1A, ZNF324, DOHH, DNAJC6, EFNA2, RNF8, CDC14A, NELFA, AOC2, PVR,
RBBP9, MED25, SMAD5-AS1, ASTE1, DTX2, SF3B2, SYNJ1, AGFG1, NF2, IFNA1, DRD3, RCAN3, NMUR1, LINC03124, SOCS7, PIP4K2B, N4BP1, NECAP2, DNAJC28, SAFB, DLX4, EIF4G1, PTPN1, SNRPC, ELP1,
ARIH1, UCP1, PRX, MRM3, RAB33B, MUL1, DOCK5, MTF1, KCNV2, ARAP1, IL17A, TLX2, CLASP1, LUZP4, ETFB, KIAA0408, RASSF8, APC2, GSC2, CERNA1, FSHB, ASIC3, SPTLC3, BTBD18, ZNF355P,
LOC100129648, CLP1, TAF7L, MIP, YLPM1, ZNF280B, SUPT5H, STAU1, TADA3, IFNA8, CCL27, NUP188, NOX3, LZTS1, ADAMTS12, EPB41L1, TEX28, COL4A3, NTRK1, HELZ, ZPR1P1, SMURF1, TP63, RASA3

Down-regulated or lower (300):
ACADVL, ACKR2, ADAM12, ADAM19, ADAM20, ADAM30, ADGRF1, ADGRG1, AGAP2, AGK, AKAP5, ANKMY1, ANKRD26, AOC4P, APOBEC2, ARHGAP6, ARR3, ASIP, ATXN7L1, AVP, AZGP1P1, BAIAP2, BICDL1, BMP3, BMP8A,
BRD7P3, BRS3, C5AR2, CA5B, CABP2, CACNB1, CALD1, CAPN2, CAV3, CCDC22, CCDC30, CCT8L2, CDKN2A-AS1, CHRM5, CHRNA1, CLDN14, CRYBB2, CRYGA, CSN2, CTAGE11P, CXCR1, CYRIB, DALRD3, DBF4B, DCLK2,
DEFB126, DELEC1, DENND6B, DGKB, DHX32, DIPK1A, DISC1, DTX3, DUSP13B, DYRK1B, EMX1, ENOPH1, ENOX1, EPB41L5, EPS15L1, ERBB2, EXOC6B, FDPS, FGF18, FGF23, FGF3, FGF6, FOXE3, FRAS1, FSTL4,
GABRQ, GAD2, GALR3, GJA5, GLP1R, GLP2R, GOLGA8G, GPATCH4, GPR3, GPR32, GRIN1, GRIN2B, GRK1, GSN-AS1, GTF2F2, H2AC4, HAP1, HEMK2, HES2, HEYL, HGH1, HOXA2, HOXC8, HR44, HRH3,
HRH4, HS3ST3B1, HTR1D, HTR4, HTR5A, HUNK, IGHG1, IKZF4, IL5RA, INE1, INKA2, JRK, KCNA4, KCNA5, KCNC2, KCNC3, KCNMB2, KCNS1, KIAA1654, KIAA1661, KIFC3, KIR2DL4, KIR2DS2, KIR3DL1, KLHL35,
KREMEN2, KRT32, KRT37, KRT38, KRT76, KRT84, KRTAP5-9, KSR1, KXD1, LAMA1, LARGE1, LGI2, LIM2, LIMK1, LINC01565, LINC01711, LMAN2, LOC100130331, LOC100130741, LOC145678, LOC80054, LOXL3, LPL, LRRN2, LTK,
MAGEC3, MAPK4, MAPK8IP3, MAST2, MBL1P, MC2R, MELTF, MEPE, MGAT5, MKRN7P, MOS, MRPS18C, MTHFSD, N4BP2L2-IT2, NACA, NCLN, NCR1, NECTIN1, NEURL1, NEUROD2, NME6, NME8, NOS1, NPPA, NSD3,
NTN3, NYX, OBP2A, OCLM, ODAD2, OPN1SW, OPRL1, OR1A1, OR1F2P, OR7A17, OR7C1, OR7E19P, OSBPL10, OTOR, OTUD7B, P2RY4, PAFAH2, PAX4, PCDHB12, PCDHGA9, PHLPP2, PITX3, PIWIL2, PLA2G6, PLAAT2,
PLSCR2, POFUT2, POU6F1, PPIL2, PPP1R37, PRAMEF12, PRDM11, PRELID3A, PRKCG, PRO2964, PROP1, PRRG3, PTCD2, PTGS2, PUS7L, PVT1, PYCR3, RAD52, RAPSN, RBM5, RECQL5, RFPL3, RGSL1, RHEB, RHOT2,
RNF123, RPL10, RPL17, RPL3L, RPL5, RPL6, RPL7, RPL8, RPS10, RPS14, RPS4X, RPS6, RREB1, RRH, SAA3P, SCAND2P, SCN4A, SEC14L3, SEMA4G, SLC14A2, SLC1A7, SLC49A3, SLC5A7, SLC6A5, SLC9A3,
SLC9A7, SLITRK2, SMIM2, SNAI1, SNTB2, SNX29, SNX29P2, SOX2, SSX3, STK3, STUB1, SUGP2, SYT12, TAAR3P, TAF1, TAF2, TAF6L, TAS2R4, TBX10, TFAP4, TLX1, TMSB10, TPSG1, TRAPPC9, TRD,
TRGV5, TRHR, TRPM6, TSC2, TTC38, TXNDC9, TXNRD2, UBA6, UCP3, VAMP4, VIPR2, WNT6, WNT7A, WRNIP1, ZCCHC4, ZKSCAN3, ZNF197, ZNF205-AS1, ZNF224, ZNF250, ZNF324B, ZNF343, ZNF639, ZNF696, ZNF79
